Organism: Homo sapiens
Source: Enrichr library LINCS L1000 Chem Pert
Set type: genes differentially expressed after treatment with a drug or compound
Resource: https://clue.io/

Up-regulated or higher (36):
- IFI6 (interferon alpha inducible protein 6)
- LY6E (lymphocyte antigen 6 family member E)
- STC2 (stanniocalcin 2)
- DDIT4 (DNA damage inducible transcript 4)
- PTGS2 (prostaglandin-endoperoxide synthase 2)
- BHLHE40 (basic helix-loop-helix family member e40)
- BHLHE41 (basic helix-loop-helix family member e41)
- TSC22D3 (TSC22 domain family member 3)
- AREG (amphiregulin)
- TIPARP (TCDD inducible poly(ADP-ribose) polymerase)
- AGTR1 (angiotensin II receptor type 1)
- ST6GALNAC2 (ST6 N-acetylgalactosaminide alpha-2,6-sialyltransferase 2)
- SEMA5A (semaphorin 5A)
- CHAC1 (ChaC glutathione specific gamma-glutamylcyclotransferase 1)
- SPON1 (spondin 1)
- ARL4C (ARF like GTPase 4C)
- ADAMTS1 (ADAM metallopeptidase with thrombospondin type 1 motif 1)
- NFIL3 (nuclear factor, interleukin 3 regulated)
- GRB7 (growth factor receptor bound protein 7)
- CEBPA (CCAAT enhancer binding protein alpha)
- C1QTNF3 (C1q and TNF related 3)
- ASNS (asparagine synthetase (glutamine-hydrolyzing))
- THBS2 (thrombospondin 2)
- XBP1 (X-box binding protein 1)
- FBLN1 (fibulin 1)
- TBX3 (T-box transcription factor 3)
- THBS1 (thrombospondin 1)
- TNFAIP6 (TNF alpha induced protein 6)
- CASP2 (caspase 2)
- MRPS30 (mitochondrial ribosomal protein S30)
- DPP4 (dipeptidyl peptidase 4)
- GDF15 (growth differentiation factor 15)
- ARHGEF40 (Rho guanine nucleotide exchange factor 40)
- NNMT (nicotinamide N-methyltransferase)
- ANPEP (alanyl aminopeptidase, membrane)
- FGFR3 (fibroblast growth factor receptor 3)

Down-regulated or lower (54):
CXCR4, GPRC5A, TCN1, CEP15, F3, TMSB15A, DEFA4, RHOB, PLOD2, TMC5, JUNB, KDM3A, MT2A, LAMP5, SLPI, HSPA2, SPP1, SRSF7, DEFB1, CDC25A, THSD7A, BPI, MT1X, SERPINI1, TBX2,
SESN1, EFEMP1, ADRB2, HOPX, CRISP3, WASHC4, HPGD, ANXA3, SNAP25, CHIC2, PSRC1, BMP4, HMGA2, MYC, MUC5AC, TGFBR3, H1-2, TNS3, MS4A3, LCN2, E2F2, CEACAM5, JUN, CEACAM6, BAMBI,
RAD51C, EPB41L4B, LTF, ARPP19

Set: LJP006 MDAMB231 3H-KIN001-043-10
